Gene list: LJP007 MCF7 24H-PD-0325901-10
Species: Homo sapiens
Database: Enrichr library LINCS L1000 Chem Pert
Set type: genes differentially expressed after treatment with a drug or compound
Resource: https://clue.io/

Up-regulated or higher (55):
- MVP (major vault protein)
- RTN2 (reticulon 2)
- SFTPB (surfactant protein B)
- COL4A2 (collagen type IV alpha 2 chain)
- TBC1D9B (TBC1 domain family member 9B)
- GPER1 (G protein-coupled estrogen receptor 1)
- ABLIM1 (actin binding LIM protein 1)
- NUPR1 (nuclear protein 1, transcriptional regulator)
- CX3CL1 (C-X3-C motif chemokine ligand 1)
- MMP7 (matrix metallopeptidase 7)
- WFDC2 (WAP four-disulfide core domain 2)
- SCGB1A1 (secretoglobin family 1A member 1)
- MTUS1 (microtubule associated scaffold protein 1)
- NIPBL (NIPBL cohesin loading factor)
- FGG (fibrinogen gamma chain)
- DDIT4 (DNA damage inducible transcript 4)
- COL4A1 (collagen type IV alpha 1 chain)
- CAPN1 (calpain 1)
- HSD17B11 (hydroxysteroid 17-beta dehydrogenase 11)
- EPHA3 (EPH receptor A3)
- OBSL1 (obscurin like cytoskeletal adaptor 1)
- EGFL6 (EGF like domain multiple 6)
- S100A4 (S100 calcium binding protein A4)
- SOS1 (SOS Ras/Rac guanine nucleotide exchange factor 1)
- SFTPD (surfactant protein D)
- TGM2 (transglutaminase 2)
- SEPTIN9 (septin 9)
- LPCAT1 (lysophosphatidylcholine acyltransferase 1)
- ACTG2 (actin gamma 2, smooth muscle)
- SCD (stearoyl-CoA desaturase)
- HPGD (15-hydroxyprostaglandin dehydrogenase)
- SLC6A14 (solute carrier family 6 member 14)
- SLC39A6 (solute carrier family 39 member 6)
- ST6GAL1 (ST6 beta-galactoside alpha-2,6-sialyltransferase 1)
- GDF15 (growth differentiation factor 15)
- ABCA3 (ATP binding cassette subfamily A member 3)
- PRAME (PRAME nuclear receptor transcriptional regulator)
- H1-2 (H1.2 linker histone, cluster member)
- SFTPA2 (surfactant protein A2)
- PIK3R3 (phosphoinositide-3-kinase regulatory subunit 3)
- CHMP6 (charged multivesicular body protein 6)
- VWF (von Willebrand factor)
- IGFBP3 (insulin like growth factor binding protein 3)
- COMT (catechol-O-methyltransferase)
- CDH1 (cadherin 1)
- AK1 (adenylate kinase 1)
- GSTA4 (glutathione S-transferase alpha 4)
- GATA3 (GATA binding protein 3)
- DEPP1 (DEPP autophagy regulator 1)
- SMAD7 (SMAD family member 7)
- EVL (Enah/Vasp-like)
- PLA1A (phospholipase A1 member A)
- HEBP1 (heme binding protein 1)
- STOM (stomatin)
- CYFIP2 (cytoplasmic FMR1 interacting protein 2)

Down-regulated or lower (94):
ADA2 ADD3 AHR ANXA1 ANXA3 ARL4C AZIN1 BEX1 BMP2 BPHL C6orf62 CALCA CCN1 CDH11 CHIC2 CLC COL10A1 CYBA DICER1 DMTF1 DPYSL3 DUSP4 EEF1E1 EGR3 EIF1AX
EIF4A1 EIF5 EVI2A FAM171A1 FCGBP FHL1 FN1 FOSL1 FZD7 G0S2 GALNT3 GJA1 GPX3 HAL HAT1 HAUS2 ID4 IFITM1 ITGB5 IVNS1ABP KRAS LXN LY75 MARCKS MINDY1
MLF1 MS4A3 MT1F MYBL1 NET1 NR1H2 OGT PCBP2 PDE4C PDGFRA PLAT PPFIBP1 PPP1R13B PRG2 PRKCI PRSS23 PSD3 PSENEN PXMP2 RCN3 RNASE2 RNASE3 RSRP1 S100P SCG5
SLC25A14 SLC25A16 SRSF7 TAGLN2 TCTN1 THBS1 THBS2 TIMM17B TNFAIP6 TNS3 TRA2A TSPAN13 TSPAN8 TUBB2B UAP1 UCHL1 UGDH VCAM1 XIST
